threonine GSE62673 mcf7:171
Homo sapiens, Enrichr library MCF7 Perturbations from GEO

Study: GSE62673
Set type: genes differentially expressed in MCF7 cells after a perturbation
Resource: http://www.ncbi.nlm.nih.gov/geo/

Up-regulated or higher (340):
AARS1 AARSD1 ABCA12 ABITRAM ADM ADPRM AEN AGA AIRIM AMOTL2 ANKRD11 ANXA1 ANXA3 AOPEP ARFRP1 ARHGEF2 ARSJ ASCL2 ASNS ASS1 ATF1 ATF3 ATF4 ATF6 BBC3
BCL2L11 BIRC3 BRD4 C17orf75 C8orf33 CAMTA2 CAP2 CARS1 CASD1 CBLL1 CBS CBX4 CCDC170 CCDC59 CCL20 CCNB1IP1 CCNL1 CCT6B CD55 CDC42EP1 CDKN1A CEBPB CEBPG CEP57 CEP63
CEP83 CHAC1 CHIC2 CIDEC CLCN3 CLGN CLIC4 CLIP1 CLK1 CLK4 COBLL1 COLGALT2 COX20 CPEB3 CXCL12 CYP20A1 CYP24A1 DCAF17 DCLK1 DDI2 DDIT3 DDIT4 DDX10 DDX21 DDX60
DHRS2 DHRS3 DLEU1 DLEU2 DLX2 DNAJB9 DNAJC10 DPF2 DUS4L DUSP12 DUSP8 EGR3 EIF1 EIF4EBP1 EPRS1 ESF1 ESRP1 ETS2 EZH2 FAM13B FAM169A FAS FBXW4 FILIP1L FIP1L1
FLRT3 FNTA GADD45A GARS1 GATAD1 GDAP1 GDF15 GEM GIN1 GLRA3 GOSR1 GOT1 GPR87 GSE1 GTF2H2B GTPBP2 GUF1 H2BC4 HERPUD1 HLF HMOX1 HPGD HSPA13 IARS1 IER2
IER5 IFIT1 IFIT5 IFNGR1 IFRD1 IGFBP4 INHBE INPP1 IQCB1 IRF1 IRF7 JAK2 JUN JUNB KANSL2 KCMF1 KCNE4 KCNMB3 KCTD15 KDM6B KIT KLF10 KLF5 KMO LAMP3
LARP6 LCN2 LHFPL2 LIAS LINS1 LMO4 LONP1 LPXN LRIF1 LUC7L2 MAFF MAP1B MAP1LC3B MARS1 MATN3 MED13L MID1IP1 MIR22HG MOK MRPL2 MRPS30 MTHFD2 MTIF2 MTMR9 MTO1
MTUS1 MYBL1 N4BP3 NAV2 NCK1 NEK3 NFE2L1 NFIL3 NIBAN1 NOP2 NOTCH2NLA NR1D2 NUPR1 OARD1 OASL OVOL2 PARP6 PCDH8 PCGF1 PCK2 PCP4 PER1 PER2 PGR PHGDH
PHLDA1 PIBF1 PITX1 PLAC1 PLK1 PMAIP1 PNPLA4 POLR1F POLR3C PPCDC PPM1E PPP1R15A PPP4R3B PRELID3A PRKAB2 PRNP PRPF38B PRR3 PRR4 PSMB9 PSPH PUM3 PYCR1 PYROXD1 R3HDM2
RAB11FIP1 RAB11FIP2 RAB32 RAB3GAP1 RASGRP1 RASSF1 RBCK1 RBM7 RCN1 RELB RIGI RIOK3 RIOX2 RND3 RNF170 RNF187 RNF41 RNMT RPS6KA2 RRN3 RRP9 RRS1 RSL24D1 SAMD9 SARS1
SAT1 SBNO2 SCAF8 SCG2 SDAD1 SENP6 SGPP1 SH3BGR SHH SHMT2 SIAH2 SKA1 SLC16A6 SLC19A2 SLC1A4 SLC1A5 SLC22A4 SLC22A5 SLC25A32 SLC3A2 SLC7A1 SLC7A11 SLC7A5 SLPI SMG5
SNAPC1 SNHG17 SNHG32 SNX24 STAG3L4 STC2 STEAP1 STRN4 SUPT3H SYNE3 TAF1A TAF1D TAF4B TARS1 TCEA1 TENT5A TFPI2 THAP9-AS1 TIMM9 TIMP3 TIPARP TJP1 TMEM267 TMEM268 TMEM39A
TNFAIP3 TNFRSF10B TNFRSF12A TP53 TRAPPC2 TRDMT1 TRIB3 TRIM16 TRMT13 TSC22D3 TSTD2 TTC17 TXNIP TXNL4B UFM1 ULK1 UPF3B USP18 VEGFA VPS37C WARS1 WDR33 WWC1 XPOT XRCC3
YARS1 YTHDC2 ZC3H7A ZCCHC8 ZFAND1 ZFAND3 ZFP36 ZFR ZMYM5 ZNF571 ZNF586 ZNF750 ZNF770 ZNHIT6 ZYX

Down-regulated or lower (260):
ABHD3 ACAT2 ACD ACKR3 ACLY ACTG2 ADD3 AHSA1 AKR1C3 ALDOC ALG6 ANKRD10 AOX1 APEX2 ARHGAP29 ARMCX1 ASF1B ASRGL1 ATP2B4 B3GALT4 B3GNT1 B4GALNT1 BAG3 BDH1 BDH2
BLM BRINP3 CA8 CACNB3 CAMTA1 CANT1 CAP1 CARHSP1 CBR3 CCNE2 CDC6 CDK2 CDKN2C CENPI CENPQ CHRNA5 CHST12 CHST15 CKAP4 CKB CLN3 COA3 COCH COPB2 CORO1A
CRNKL1 CRYBG1 CSRP2 CSTA CTSH CXCR4 CYBC1 DHCR24 DHX9 DNAJA1 DNAJC22 DOLK DSE EBP ECI2 EID1 ENO2 ERCC6L FA2H FAM114A1 FAM117A FAM21D FAM32A FANCG FANCI
FDFT1 FEN1 FHOD1 FKBP1B FN3KRP FOXN3 FRAT1 FSCN1 FUT8 FZD2 GALNT11 GALNT12 GALNT6 GINS2 GLA GLCE GLUL GMNN GPATCH2 GPER1 GPR137B GPR143 GPRC5A GSTO1 GYS1
HPRT1 HPS6 HS3ST3A1 HSD17B11 HSD17B6 HSPA1A HSPA1B HSPA2 HSPA8 HSPE1 HSPH1 HTRA1 HYAL2 IDI1 IGSF3 INSIG1 INTS8 ISYNA1 KCNJ8 KCNS3 KDELR3 KIF3C LHX2 LIG1 LOC730101
LOXL1 LPCAT1 LRP8 LTA4H LXN MAGED1 MAGED2 MAGED4B MAN2B2 MANBA MANF MAP3K6 MAST3 MBD5 MBOAT7 MCM10 MCM2 MCM3 MCM4 MCM5 MCM6 MCM7 MFAP2 MICA MICALL2
MICB MSH2 MSMB MSMO1 MSRB1 MUM1 MYBL2 MYD88 MYH10 NAGA NAGPA NARF NDRG1 NDRG4 NECTIN3 NES NFE2L3 NPC2 NRGN NXN OAT OGDH OLFML2A OPN3 ORC1
P4HA2 PALM PASK PCDHB8 PCLAF PCNA PCOTH PCYOX1 PDIA4 PDK3 PDZRN3 PGAM1 PHTF1 PIN1 PLEKHO1 PLOD1 PMP22 POLA1 POLA2 POLD1 PPP1R3C PRKD2 PRKX PRPS2 PSMB3
PXDN PYGL QARS QPRT RAB8B RAD9A RASA4 RBM15B RECQL4 RGS19 RIC8B RIDA RIOX1 RLN2 RTN2 SALL2 SCD SERPINH1 SFN SKP2 SLC12A2 SLC2A10 SLC38A6 SLC46A3 SLC61A1
SNRNP25 SPANXC SPC25 SPDEF SPR SQLE SQOR SRGAP2 ST6GALNAC2 SUOX TBL3 TCIRG1 TK1 TKT TMEM121 TMEM50B TMSB15A TNFRSF11B TNNT1 TPST1 TPST2 TRIM52 TUBA1A TUBA4A TUBB
TUBB3 TUBB4B TUBB6 TUBG1 TXNDC15 UGT1A10 UGT1A4 VAT1 WASHC2C ZMYM3
